# Bexarotene_MIA PaCa-2

Organism: Homo sapiens
Source: Harmonizome dataset Tahoe Therapeutics Tahoe 100M Perturbation Atlas
Set type: drug perturbation
Association: gene-drug perturbation associations by differential expression of gene following drug perturbation
Measurement: gene expression by RNA-seq

Bexarotene perturbation in MIA PaCa-2 cell line (Tahoe Therapeutics)

Increased expression (100):
SCD, DLG1, ABCA1, ACACA, GPRC5A, GBE1, RASSF8, NFAT5, HDAC9, EPHA4, CANX, PSD3, RUNX1, IL1RAPL1, EFNA5, EHBP1, MINDY2, TMEM135, RAI1, HSP90B1, PLK2, TNS3, CSMD3, ZDHHC14, ACSL3,
MBNL2, TTC3, LOXL2, TANC2, ELOVL5, CD44, CALR, EXOC4, JUN, GOLGA4, MBD5, AMBRA1, EPB41, SEC24A, AKAP9, TMSB4X, PTK2, P4HA1, MYOF, ESYT2, HERC4, TBC1D5, AGAP1, GNPDA1, DENND1A,
PIAS2, EEF2, SLCO1B3, SERPINB1, RAD51B, LPP, ERC1, SQSTM1, GNGT1, ARHGAP5, LRRC49, FNIP1, SSH2, TOMM20, HELZ, BABAM2, WASF2, ZC3HAV1, IMMP2L, IFIT2, NBEAL1, ANKIB1, DOCK11, PATJ, ADAM10,
SREBF1, FHIP1A, HDAC8, PFKFB4, SMYD3, RNF145, TMTC2, ENO2, CADM2, EGFR, MTHFD2, LGALS3, LYST, PHF21A, TSC22D1, PGK1, SP100, ZBTB20, TRERF1, GCNT2, FNDC3B, RBPJ, SPATS2L, ATM, NUFIP2

Decreased expression (100):
MT2A, HSP90AA1, TXNRD1, TM4SF1, GAPDH, ITGB1, SPAG9, PHLDB2, KMT2E, POTEF, ASAP1, PTPN12, ACTG1, CENPF, CAPRIN2, SPRY4, HNRNPA2B1, RPS6, MT1E, KTN1, EMP1, BCAR3, ERRFI1, KLF6, FERMT1,
TOP2A, RPS2, MKI67, TBL1XR1, LOC112694756, NUP58, MT1X, USP34, EIF4G2, ZEB1, RAB27B, SERPINE1, RTN4, VIM, PDE10A, NPM1, SMURF2, GCLM, PRDX1, HSPA8, TPT1, GARS1, WARS1, KPNA4, SLC20A1,
CDCP1, SMC4, FLNB, ECPAS, ZNF217, ASPM, WSB1, SON, RRM2, ADAM17, PYGB, TUBB4B, STAT1, NT5E, TRA2B, SFPQ, ANKRD11, HOOK2, PABPC1, HSPA9, RPS12, USP12, RECQL, YWHAZ, BRD2,
ZFAND3, PHLDA1, EIF4A1, SHC1, ERO1A, GPAT3, NCKAP1, UAP1, PRKDC, GAN, MARK3, RPL26, SEPTIN7, ZMYND8, XPO1, DNTTIP2, SOCS6, POLR2A, RPL23, S100A11, ANLN, RPL38, ACTR2, LUC7L3, SREK1
